CPC006 PC3 6H-trifluoperazine dihydrochloride-10.0
Homo sapiens, Enrichr library LINCS L1000 Chem Pert

Set type: genes differentially expressed after treatment with a drug or compound
Resource: https://clue.io/

Up-regulated or higher (23):
- ACTL8 (actin like 8)
- AKR1C1 (aldo-keto reductase family 1 member C1)
- AOX1 (aldehyde oxidase 1)
- APOE (apolipoprotein E)
- ATP2B4 (ATPase plasma membrane Ca2+ transporting 4)
- C5 (complement C5)
- CA12 (carbonic anhydrase 12)
- CA14 (carbonic anhydrase 14)
- CASP10 (caspase 10)
- CBFA2T2 (CBFA2/RUNX1 partner transcriptional co-repressor 2)
- CCDC144A (coiled-coil domain containing 144A)
- CLEC4A (C-type lectin domain family 4 member A)
- CYP2A7 (cytochrome P450 family 2 subfamily A member 7)
- GABBR2 (gamma-aminobutyric acid type B receptor subunit 2)
- IFNA2 (interferon alpha 2)
- KLHL27 (kelch like family member 27)
- MAGEB2 (MAGE family member B2)
- MELK (maternal embryonic leucine zipper kinase)
- NAXD (NAD(P)HX dehydratase)
- NOTCH1 (notch receptor 1)
- PGRMC1 (progesterone receptor membrane component 1)
- PTK2B (protein tyrosine kinase 2 beta)
- XK (X-linked Kx blood group antigen, Kell and VPS13A binding protein)

Down-regulated or lower (29):
APMAP, BAHCC1, CD24, CDC14B, CEBPE, CLTB, COL8A1, DHRS2, DNAJC4, DPYD, DTX2, ENPP1, GATA1, GGA2, HHEX, HLA-DRA, HPCAL4, IGFBP1, KCNK5, KXD1, NPM1, NRCAM, PRB1, PSMC6, PTK2B,
RPAIN, SOX11, TMEM230, USP6NL
